Organism: Homo sapiens
Source: Enrichr library LINCS L1000 Chem Pert
Set type: genes differentially expressed after treatment with a drug or compound
Resource: https://clue.io/

Up-regulated or higher (110):
ACAA2, PRKX, AMDHD2, HLA-DRA, GPR107, KCNK5, LONP2, LSM14A, TAX1BP1, HLTF, IFT122, ERLIN1, FBXO7, ATXN1, GYS1, ANP32A, EMC7, DICER1, IGHM, POLR3G, DKFZP434A062, ST3GAL6, RPAP1, AASS, IDUA,
TAPBPL, SOX11, DPT, MAGI2, RREB1, DKC1, GTSE1, MSX1, RPA1, TRPM3, PPP1CC, AQP1, ATP2B1, HLF, C2CD5, TANC2, NUBP2, CAPZA2, MAB21L1, PPP2R5D, CCL25, NOC2L, RFC5, CROCC, APMAP,
PKLR, ACAN, APOE, YIPF1, HEMK1, MPZL1, MAIP1, SLC27A3, ABCF2, TLE6, GPR22, BAP1, GRID2, CDHR1, CD163, AP1S1, PTK2B, IL21R, KCNJ12, SMNDC1, DNAH9, HEBP1, PHKB, FCER1G, TALDO1,
KBTBD2, FOXRED2, CTRB2, NRIP3, COL8A2, DYNC1LI2, KCNN3, PPP1R14B, REEP4, TNFAIP8, CEP76, IL16, NPEPL1, APEH, POLD4, POM121L9P, ADCY2, TBC1D1, BTF3P11, ASRGL1, HNF4G, CASP1, ERG, CDC14B, ACTG1,
RBM15B, ARHGAP28, NPC1, OGFRL1, NRIP2, ENPP1, DRD2, ADH5, CBX3, CDH3

Down-regulated or lower (73):
ADD3, ADGRB3, ARHGAP15, ARL2BP, ARMCX6, ART3, ASS1, ATF7IP, ATP5MJ, AURKA, BIRC2, BRD4, BTN3A1, C2CD2, C6orf62, CALD1, CD40, CD84, CD86, CDC16, CDK10, CDKL5, CLPP, CNTLN, CREBBP,
CSH1, CTTN, CYB5R4, DCUN1D4, DDX19A, DEGS1, DENR, DLK2, DYRK1B, ECEL1, EDNRA, EGFR, EPM2AIP1, EPN1, ERG28, FERMT2, FGFR2, GDPD5, GFI1B, GRK3, HFE, ISL1, LSR, MYL9, NR1H2,
NUP133, OXCT1, PSME2, RAB31, RMC1, RPN1, SPAG7, TIMM17B, TOP2A, WASF3, ZC2HC1C, ZDHHC6, ZNF783, ZNF787, ZNF79, ZNHIT2, ZNHIT3, ZNHIT6, ZSCAN12, ZSCAN16, ZSCAN18, ZSCAN2, ZZEF1

Gene set: CPC004 PC3 24H-nsc 663284-10.0
